Silenced gene: UCMA
Species: Homo sapiens
Database: CM4AI KOLF21J CRISPRi Gene Perturbation Atlas, Harmonizome

Up-regulated genes (253):
ABHD8, ACKR2, ADAM18, ADAM20, ADAMTSL2, ADAT3, ADGRE3, ADH4, AGR2, ALKAL1, AMBP, AMOT, ANAPC2, ARHGAP18, ARHGAP20, ARL13A, ASPG, ATP10B, ATP13A5, ATP1A4, BCL11B, BRDT, BRICD5, C1QL3, C20orf144,
C20orf204, C8orf48, CALCA, CARS2, CATSPERH, CCDC27, CCDC42, CCDC89, CDCA2, CDKN2A, CES4A, CFAP54, CHD9NB, CHRD, CHRDL2, CHST5, CKM, CLIC5, CMTM1, CNTN2, COLEC10, CPB2, CPD, CRH, CRTAM,
CTSW, CTXN3, CX3CL1, CXCL13, DDN, DENND6A, DLL4, DMRTC1B, DNAJB13, DNAJC22, DRC5, DRD4, DUSP6, EBI3, ECM1, ELAVL4, EOLA2, ERMN, EXOC3L4, FAM240A, FAM240C, FCHO2, FRMPD3, FZD1, GFRA4,
GIPC3, GLIPR1L2, GLOD4, GMNC, GPR149, GPR150, GPR151, GPR50, GRM6, GSTM5, H3-5, H4C13, H4C14, HAUS2, HAUS4, HLA-DQB2, HORMAD1, HRCT1, HSPA4, HSPB7, ID3, IGDCC3, IHO1, IL26, ISLR2,
ITGA11, ITGBL1, KCNK15, KCTD2, KLF1, KLHL22, KLHL41, KLK2, LCN10, LHFPL5, LIPH, LIPK, LMNTD1, LMX1B, LOXL4, LRRC52, LRRFIP1, LRRN4, LY6H, MAJIN, MAP3K19, MEIG1, METTL24, MIP, MROH2A,
MRPL45, MS4A3, MS4A4E, MS4A5, MUC17, MUC22, MYH7B, MYL2, MYO1G, NEMP1, NFILZ, NIFK, NIM1K, NPIPB6, NYX, OAS3, ODAM, OPTC, OR2B6, OR7C1, OR8D4, OTOP2, OTOR, OVOL3, OXER1,
PADI1, PBDC1, PCDHB11, PCDHGA12, PDLIM5, PDZRN4, PFKFB1, PGBDF, PGR, PHF6, PI4KA, PIGZ, PLA2G2C, PLA2G5, PLAAT2, PLCL1, PLPP4, PMEL, PNLIPRP1, PODXL, POGLUT1, POTEF, PRDM13, PRDM7, PRMT2IP,
PRRT4, PRSS56, PSCA, PTP4A1, RAB11FIP2, RASA4, RASAL3, RBM8A, RBP7, REEP1, RGPD5, RGS7, RHOD, RNF151, RNF39, RSPH4A, S100A6, S1PR5, SAA1, SAMD10, SCGB3A1, SCN3A, SDR42E2, SEPTIN14, SERPINI2,
SERTM2, SFRP4, SHISA8, SIGLEC15, SIRT2, SKIDA1, SLC22A10, SLC30A4, SLC52A1, SMIM1, SPAG6, SPRR2F, SPRY4, STRC, SYMPK, TAF9B, TAL2, TBC1D1, TBXA2R, TCF21, TCP11L2, THEM5, THEMIS, TIGAR, TLR7,
TMEM132C, TMEM31, TMEM45B, TMEM86B, TMEM97, TMPRSS4, TMTC1, TNFAIP6, TNFSF15, TNNC2, TRAT1, TRH, TRIM55, TRPM5, TSGA13, TSPYL6, UBR7, VPREB3, WDR41, WEE2, ZC3H11D, ZC3H12D, ZIC4, ZNF10, ZNF396,
ZNF436, ZSCAN4, ZSWIM2
